Gene list: A549 ABEXINOSTAT 1ΜM 24H
Species: Homo sapiens
Database: Enrichr library Sciplex Drug Perturbation Signatures 2025
Set type: genes differentially expressed after treatment with a drug or compound
Resource: https://jaspar.elixir.no/

Up-regulated or higher (500):
PTEN, DHX8, POLR2L, TMTC2, NEDD4L, HOMER2, SBF2, SLC38A2, FBXO46, PBX1, DUSP5, AHR, MED14, AP2A1, PIP5K1A, KRT8, XKR6, ATP6V1A, NPTN, XPR1, CHST11, JPT1, HEATR5A, USP53, IGF2R,
TXNRD1, CADM2, ATP6V0A1, CRK, H4C8, RNF24, APP, UBB, CLPTM1, HSP90B1, SEPTIN10, PIAS1, MAML2, PPFIBP1, RIOK3, TFPI2, PRSS23, SNX29, ACSBG1, ACTG1, SKAP2, DAGLB, RPL11, ARF4, UBAP2,
HNRNPC, SPTAN1, FRMD5, VSIR, SERTAD2, SAMD12, ZSWIM6, MICU1, SCD, H1-10, TBCE, MARK3, VMP1, GDA, GNPDA1, PSME4, RPS16, GRN, HM13, FUBP3, MYCBP2, TOR1AIP2, CTNNA1, SQSTM1, LNX1,
SPTBN1, CALU, BTG1, SORBS1, DKK1, RTN3, VPS72, VCL, PRKCI, DLGAP4, PLOD2, FAM234A, NHERF1, AGTPBP1, SERPINE1, PUM1, RBM20, PPARG, SIRT2, HLTF, GLS2, ABCA1, RMND5A, PCMT1, STRBP,
THEM4, RAB11FIP1, FAM81A, KMT2C, ARHGEF12, USP25, EEF2, TGM2, EGFL7, CADM1, TNFSF9, WWC1, MACROD2, MYO1E, UGCG, CD81, CLIP2, PIP4K2A, NECTIN2, PTPN1, SELENOI, ADAM9, NARS2, BZW2, BABAM2,
PLCXD2, RALA, CAMSAP2, TMPRSS9, TRIO, SERINC5, ATAD1, MYO9A, CAVIN1, SYT1, RABGAP1L, CCDC57, MLLT3, KLHDC10, LYST, CMIP, RERE, HS6ST3, LIMCH1, DNAH12, SRRM3, WIPF2, SCFD1, H2BC5, HABP4,
ATP2B4, PTPRF, TGFB2, MRPL13, ADGRG6, PPP3CA, NR2C1, PPP1R10, HKDC1, RABGAP1, GTF2B, UBE2H, VDAC2, STOX2, SPIDR, CYTH3, MEAK7, PTGS2, TMEM135, RNF13, AKR1B1, DENND5A, NCOA3, PRKD2, AKAP13,
SERPINB9, WDR26, DENND4A, NEBL, PIGM, EML6, TNIK, PLEKHA5, CTSB, ANO10, TLN2, PARP16, PPM1G, KTN1, PLEKHB2, KIDINS220, ARHGAP26, GTF2IRD1, RPS5, ROCK2, PRDX1, KRT20, MBD5, EPAS1, CALR,
CNKSR3, RALGAPA1, P4HB, ARL15, PEDS1, RNFT2, LRBA, RDX, MKNK2, TAX1BP1, PLCD3, PPP1R12A, RAB1A, MAGT1, KRT19, CLU, YWHAB, SPATA17, RPL28, LAMP2, HADHA, MFGE8, IDH1, RORA, MARCHF6,
SRGAP1, DNAJA1, TXNIP, ZNF367, HIF1A, CTSD, MGAT5, STAT3, SREBF1, NCEH1, WDR70, BBS9, HADHB, KDM2A, IGF1R, MAPT, B2M, DOCK4, KATNBL1, SARAF, TMEM230, ELOVL1, SRPK2, DAAM1, CPEB3,
FMN2, ACTN4, KDM6A, CLTC, TNFRSF10B, SBNO1, GRB2, PTBP3, PPM1E, SSBP2, TMEFF2, DNAH7, RPLP2, TMBIM6, SLC38A1, FBN2, COX6A1, RB1CC1, ABHD17B, RPS2, CCN2, GTF2A2, EGFR, EXTL3, AUTS2,
NPC1, SMG1, SFTPA2, DHRS2, HS2ST1, TYW1B, MBNL1, PPP2R2A, RAB10, FNDC3B, MMAB, SFMBT2, H2AC6, GPRC5A, SAMD4A, MORF4L1, UBL4A, UBA1, CCSER2, ARHGAP12, NCOA7, SLC8A1, AHNAK2, EXOC6B, PTK2,
GMCL1, ZFP90, PRKAG2, KDELR2, ANXA1, KIF3A, SLC35D4, BMERB1, RNF216, DNM3, MYH9, PEG10, MDM2, RAB31, PCLO, PTGR1, CD46, PALLD, PGPEP1, PRKCSH, ZER1, CEMIP2, NCKAP5, STK24, SLC2A3,
MYO1B, SEL1L, MEIS3, RBM15, LPCAT3, CLASRP, TIMP2, PRAG1, HIP1, EDA, COL26A1, BSG, NBEA, GSTP1, ROBO1, BICDL1, OSBPL8, SND1, UACA, GNAI2, SLFN5, AP1S3, COPE, ATP6V1D, RPS21,
DLC1, TCF7L2, ARHGAP9, WDPCP, APLP2, WASL, ZFP36L1, FGGY, PKM, SLC38A10, TMEM120B, CHKA, PGM2L1, SLMAP, CNNM2, TRAPPC9, ZNF217, AFF1, GOLGB1, MLEC, ZNFX1, SYTL2, BTBD9, ARID5B, ARMH1,
PEAK1, AREG, ABTB2, SLX4IP, DNAJC1, SERPINB1, NBR1, TSG101, NUMB, DAD1, MICAL3, FAM13B, PCYOX1, SNAPC1, RPL3L, TRAM2, CBR4, USP49, UBR3, OTUD7A, TRIM66, GALNT2, NR4A1, TSC22D2, CD59,
PDK4, RARS1, CYP24A1, FBXL2, AMN1, ZHX3, MAP3K14, FOXO1, SPAG9, CLEC16A, FGD6, ATP6V0D1, FDFT1, STYXL1, SCARB1, SMYD3, HERC4, ITGB1, MINDY2, YWHAG, WWC2, CAB39, PCBP3, INSIG1, FLNB,
IMMP2L, PHF14, PIKFYVE, FRYL, GSK3B, ATP2B1, ABTB3, KDM5B, TOM1L2, EIF4G3, HERC1, FTL, DLGAP3, RPS3, IL6ST, CYTH1, APBB2, CPM, EML5, NXN, ACYP2, SOAT1, METAP2, PCNX2, BORCS5,
NDUFA2, DNMBP, SAMD4B, PLD3, KCNH7, TAOK3, NR6A1, CCNYL1, ITM2C, EXT1, ASCC2, TANC2, RALGAPA2, OGDH, AAK1, CEACAM20, TEAD1, USP9X, PRKCB, CHD1, NRXN3, TMEM41B, LIMA1, SCGB1D1, MLF1,
WSB1, ACSL3, CHGB, SEMA3C, PTMS, DCAF7, RIPK1, LGALS3BP, CPEB4, CRIM1, TACC2, CARHSP1, TEX14, CALN1, FLNA, H3-3B, TIAM1, DCBLD2, CCDC88A, ENOX1, URB1, ITPR2, CHRM3, MUSK, GDE1

Down-regulated or lower (500):
CLIP1, BAZ2B, UBE2G1, HDGF, KNTC1, WWOX, HECW1, LSM14A, GFPT1, CACNA2D1, GNAQ, TFCP2, TBC1D8, ARID1B, ZNF644, IGSF1, ZNF652, KPNB1, MPP3, TM4SF1, PTPN12, LAMB1, DIAPH2, SLC39A11, MUC5AC,
KPNA2, ATAD2, TUBB, BPTF, EFNA5, BRCA1, PCDHB16, KDELR1, EPS8, POLA1, CNTLN, KIF4A, RBMX, SH3D19, ZBTB38, TET3, SUCLG2, KANSL1, TLK1, AMIGO2, SLC23A1, CSGALNACT1, DAPK1, SETBP1, KAT6B,
TRAF3, LRP10, SFXN5, NCOA2, USP34, HNRNPUL1, DUSP4, TCF12, BRAF, TOM1L1, PRKDC, MPHOSPH9, MTUS1, HECTD1, RNF213, WDR20, MCM4, CSDE1, SUMF1, MACF1, PATJ, FILIP1, UTP20, CREBBP, HECTD4,
RBL1, RPL23A, RARRES1, PPIB, KIF14, PLCH1, THSD7A, NFIA, PHACTR4, AGO2, SH3PXD2A, MYO5C, IGFBP4, EIF4G1, ABR, HP1BP3, DOCK10, ECPAS, RBM33, ASXL1, RAB11FIP3, ANP32B, TPM4, HNRNPA2B1, ASH1L,
EIF4B, SREBF2, GMDS, PACS1, SMARCC1, CNTN1, VCAN, AKR1C3, METTL16, THRB, MTCL2, ALDH3A1, PRKCA, TMSB10, TNFRSF1A, BAZ1A, PLD5, MMS22L, MEGF9, CHD6, PMEPA1, TKT, ATXN3, ECT2, PER2,
QRICH1, WDR62, LIMS1, CHD1L, BMPR1A, NCKAP1, ZNF280D, FRMD3, CDR2, SMIM44, TAPBP, COP1, CDKAL1, ADAMTS10, KRT18, FOSL1, SCAF11, RBM39, WNK1, ATAD5, BRIP1, PPP1R9A, MCM8, RPSA, EIF2S2,
RAPGEF1, LRRFIP2, LRMDA, TP53, DNAJC22, ZNF618, ATP9A, TNS3, ALDH1A1, INO80, P3H4, YWHAQ, PLEC, PDE8A, AGR2, MISP, FN1, CENPP, SLC7A11, PDE3A, C5, TUBA1B, KIF21A, IARS1, LRP1B,
DENND1A, KYNU, EDARADD, ABCC2, FADS2, MYO18A, PHC3, CACNA1D, GTF3C2, CNTNAP3B, ZNF331, TMOD3, IGSF11, HACD2, DSG2, PRC1, ABCC1, KRT7, DIS3L, HSP90AB1, SLC25A2, NRG1, LRIF1, RGS20, TAOK1,
EVA1C, PUS7, FCHSD2, GEN1, NAP1L4, NHSL1, MUC5B, RFWD3, XPO1, NSD2, AKR1C1, CKAP4, CLDN2, SIPA1L3, CUX1, NPM1, ZNRF3, SCMH1, IQGAP2, CYRIB, SMC4, GPCPD1, MGST1, GBE1, AATF,
HIPK2, RHOBTB1, NTN4, ANLN, RNF19A, SLC12A2, CNTNAP3, HNRNPU, PFN1, OPHN1, NRP1, MRPS35, CENPF, PCDH9, CDK5RAP2, MKI67, TRIM28, CA12, TP63, ARID2, MTA3, CDCA2, NAP1L1, CDK13, NFE2L2,
PDE4D, USP3, SETD2, ZBTB20, PDE4B, FAM107B, NQO1, CENPE, CNNM1, FAF1, KIF13A, NCOR1, LARP1, TSPAN14, JMJD1C, CTBP2, KIF18B, PAPPA, DENND5B, RREB1, ELF2, POC1B, TMEM117, PITPNC1, MGLL,
TM4SF20, RAB3GAP2, NRCAM, ZFHX3, SRSF4, EPRS1, SMURF1, GPRIN3, ERC2, PDE7B, NUP107, PSMD11, JUP, HSPA8, TFDP2, GALNT15, NSD1, NAA25, LMNA, R3HDM1, GRAMD1A, RSPO3, BMPR1B, CEBPZ, MSI2,
PON2, SHLD2, CCND1, SYNE2, MAP3K20, DOCK1, CLASP2, LGALS12, FUS, SHANK2, LIMD1, SEPTIN9, DHDDS, CUEDC1, SLC3A2, FANCC, TCF25, CPT1A, MRTFA, ZMYM4, SCAI, TM4SF4, NCOA6, WWTR1, COL5A2,
SRRM2, SHLD1, CEP128, MLPH, CENPK, ITGB5, TACC1, UNK, PA2G4, MAP7, FCGBP, STIL, KIF11, LIN52, SLC7A1, SLC22A3, PTPRJ, CP, FANCA, PRR11, IGF2BP1, CHD3, GCLM, MAP2K4, RNF145,
TBL1X, TRAM1, ASPM, FGB, TCERG1, TRIM56, SVIL, AGAP1, MPRIP, CHFR, RIN2, CPLX2, NLN, ABCC4, UTRN, CHD9, ABCC3, RPH3AL, NPAS2, ARHGAP11B, CSE1L, AKR1B10, NEDD4, KIF5B, CTCF,
TFPI, LPGAT1, DNAJC5, PBRM1, CD44, RAD54L2, AP3B1, ETV6, ZNF146, RPRD2, PHACTR2, TCEA1, MAML3, TPX2, ST6GAL2, RHPN2, TMPRSS4, ALDH3B1, GMPS, PROCR, PDE10A, BCAS1, RPN2, MAST2, HCFC1,
RPS11, AVEN, OPA3, ASPH, NIPBL, UBE2E1, SENP6, PRRC2B, ANXA4, KDM3B, MYADM, ATRX, FBXL17, NCAPD2, LRP8, UBA2, ANXA2, PHF21A, RBPMS, KMT5B, FANCI, EZR, NUSAP1, RABL6, SLC7A5,
TACC3, GTF2I, PDLIM5, GRAMD1B, MAP4, DNM1, LOC112694756, NUCKS1, TLK2, BRCA2, SLC35B4, DOCK5, ENOSF1, GCNT3, TBX18, MYO10, EHBP1, ENO1, ANKRD44, PTPRM, GPX2, GALNT10, RBFOX3, GAPDH, GNB1,
MELK, RNASE12, LRRK2, POLR1A, GCN1, CKAP5, WDHD1, FBXO17, MTHFD1L, RPTOR, ATE1, QSER1, TMCC1, RRBP1, TSC22D1, NIPSNAP2, RPL27A, BBX, FOXP1, CPEB2, MKLN1, THSD4, ZRANB3, GPC6, ELMO1,
ZNF609, SPPL2A, EDN1, TUBB4B, VIM, DIAPH3, DHRS3, PHGDH, KANK1, KRT81, MORF4L2, DPY19L1, EPB41L1, LRRK1, HGSNAT, RBM47, TMPO, TOP2A, KIAA1671, LPP, RC3H1, PCSK6, ZFR, PCED1B, ADGRA3
